Cisplatin Resistant Skov3 Lines GSE98559 1
Homo sapiens, Enrichr library RNAseq Automatic GEO Signatures Human

Study: GSE98559
Set type: genes differentially expressed between conditions of a GEO RNA-seq study

Up-regulated or higher (250):
ABCC2, ABLIM3, ADAM19, ADAM1A, ADAM23, ADGRE5, ADGRG2, ADTRP, AMTN, ANK1, ANKLE2, ANKRD20A19P, ANLN, AP1M2, ARL6IP1, ASPH, B4GALNT1, BCHE, BIRC7, BTG1, BUB1, C1QTNF9B, CAMK4, CAMKK1, CBX3,
CDC42SE1, CDCA7L, CDK17, CEP152, CERCAM, CFAP20DC, CFAP43, CFAP70, CFH, CGB7, CGB8, CH507-42P11.8, CHPT1, CHST11, CIAO1, CLP1, CLU, COL17A1, COL4A5, COL6A3, COXFA4, CPS1, CPVL, CREB3L1, CRLF1,
CRTAP, CTLA4, CTNND1, CTSL, CYBRD1, CYP26B1, DCBLD1, DCBLD2, DCLK2, DCN, DGKI, DKK1, DLX1, DNAH6, DNAJC22, DOCK10, DOK4, DPP4, DPY19L1, DPY19L2, DPY19L2P1, DPYSL3, E2F7, EFEMP1, ELK3,
ELOVL6, ERV3-1, ETV1, EVC, FABP4, FABP5, FABP5P7, FAM156A, FAM167A, FBXL21P, FGF2, FHL2, FOSL1, FOXL1, FRMD6, GASK1B, GGCT, GJA1, GLIPR1, GLUL, GPAM, GPAT3, GPNMB, GPR153, GPR17,
GTF2IP6, H3P6, HACD3, HAS3, HIBADH, HMGA2, HMOX1, HSF2BP, HYCC1, IFI44, IFI44L, IFT27, IL13RA2, IL20RB, IL6, ITGA5, ITGB6, KCNJ15, KCNJ16, KCTD4, KDELR2, KITLG, KRT15, KYNU, LHX1,
LINC00431, LPCAT2, LRP1, LRRC8E, LRRK2, LSAMP, LSM5, LY6G6C, MARCKSL1, MARK1, MARVELD1, MBOAT2, MDFIC, MET, MGST1, MLLT11, MME, MMP1, MMP19, MMP2, MSC, MSRB3, MXRA7, MYH15, MYO7B,
MYPN, NES, NID1, NME1-NME2, NREP, NT5E, NTNG1, NUP37, OCIAD2, PADI3, PAK3, PBX3, PCOLCE2, PIGW, PIK3CD, PKIA, PLAUR, PLCB4, PLK4, PMEPA1, PMP22, POLR1F, PRRX1, PRSS23, PRUNE2,
PTGES, PTHLH, PTN, RAB9B, RABGGTB, RALB, RANBP2, RAPH1, RASGRF2, RBL1, RCN2, RFLNB, RGPD8, RP11-1319K7.1, RP11-195E2.2, RP11-382A20.3, RP11-691N7.6, RP5-850E9.3, RPA3, RPSAP52, S100A2, SALL1, SCARA3, SELENOH, SEMA3C,
SERPINB5, SERPINE1, SFRP1, SHISAL1, SLC16A4, SLC16A9, SLC2A10, SLC30A7, SLC35B4, SNAI2, SPDL1, SPHK1, SPOCK1, SRGN, SRPX, STK32A, TCTN1, TEX19, TFPI2, THBD, TIMM10, TM4SF1, TMED2, TMEM131, TMEM200A,
TMEM237, TMEM38B, TMEM92, TMX2, TNNT1, TNS1, TOR1A, TOX, TP63, TRHDE, TSPAN13, TSPAN5, TUBA4A, TUFMP1, UGT1A6, UNC50, UTP20, VASN, VGLL3, VMP1, WWTR1, XRCC4, YOD1, ZDHHC5, ZNF365

Down-regulated or lower (250):
AARS1, ABCA3, AC007325.2, ACCS, ACSS1, ADAM12, ADAMTS14, ADAMTS15, ADCY3, AKAP19, ALOX5, ALPK2, ANPEP, ANXA4, AP000769.1, APOL1, APOL2, ARRB1, ARRDC4, ARVCF, ASRGL1, ASS1, B3GALNT1, BCAM, BCAT1,
C3, C6orf132, CA2, CALB1, CALD1, CAVIN2, CBS, CCNA1, CD200, CD34, CDC25B, CDH11, CDH13, CDH16, CES2, CFB, CISH, CITED2, CKB, COBL, COL14A1, COL4A4, CP, CPAMD8, CTH,
CTSF, CTSH, CXADR, DAPK1, DAQB-143M3.10, DCDC2, DCLK1, DDIT4, DDIT4L, DEPTOR, DHRS3, DMKN, EHF, ELF3, EMILIN2, ENTREP2, EPAS1, EPB41L1, EPCAM, EPHA10, EPHX1, ESR1, ESRP2, FARP1, FBLN2,
FBN2, FDFT1, FERMT1, FLNB, FNDC1, FOLR1, FOXD1, FZD1, GABRP, GAD1, GBP5, GDF15, GDPD5, GFRA1, GLB1L2, GRB7, GSTM3, H1-0, HEXA, HHLA1, HID1, HLA-B, HLA-C, HS6ST1, HSPA2,
HTATIP2, ID4, IDO1, IFI27, IL1R2, INPPL1, ITGAD, ITGB4, ITPK1, ITSN2, JMY, JUP, KAZN, KBTBD11, KCNE3, KIF12, KLHDC7A, KRT5, KRT7, LCN2, LGALS3BP, LOC102724560, LOX, LRATD1, LRRK1,
LSR, LTBP3, LY75, LYG2, MACROD2, MAL, MAL2, MAPT, MCAM, MEIS1, MFGE8, MGAT3, MGLL, MID2, MMP7, MTUS1, MUC1, MYEF2, MYO5C, NCALD, NEURL1, NFRKB, NID2, NLGN4X, NPR2,
NUP210, NUS1, NUS1P2, NXN, OCLN, OGDHL, ONECUT2, PADI1, PADI2, PALM2AKAP2, PARVB, PC, PCDH9, PDE9A, PDGFRL, PDZD2, PDZK1IP1, PGAP4, PHLDA3, PKDCC, PLAAT3, PLAAT4, PLCG2, PPARGC1A, PPL,
PPP1R1B, PRDX2, PRODH, PSG9, PSMB9, PTPRD, PYCR1, QPCT, QSOX1, RAB11FIP4, RAB3B, RAPGEF3, RBP4, RHEX, RHOB, RIMS4, RNASET2, RNF144B, RNF207, RP11-807H22.5, RP11-807H22.6, RPS6KA2, RXFP1, SAA1, SAA2,
SCGB3A2, SDC1, SEMA3B, SERPINA3, SLC16A2, SLC25A29, SLC29A2, SLC39A8, SLC44A3-AS1, SLC46A3, SLC48A1, SLC6A12, SLC7A2, SLC7A7, SLCO2B1, SLPI, SORCS2, SPINT2, STING1, STS, SUSD4, SYNGR1, TACSTD2, TAGLN, TCN2,
TIMP3, TINAGL1, TLL2, TLN2, TMEM154, TMEM45B, TMOD1, TNFSF10, TPD52L1, TPK1, TRIB1, TRIB2, TSKU, TSPAN1, TSPAN2, TSPYL5, UCP2, UPK3B, USP2, VAV3, WARS1, WDR72, ZBTB7C, ZIC2, ZIC5
